Gene set: Streptococcus pneumoniae D39_human_pharyngeal epithelial cells_GDS3041_microbe:18
Species: Homo sapiens
Database: Enrichr library Microbe Perturbations from GEO
Study: GDS3041
Set type: genes differentially expressed after infection
Resource: http://www.ncbi.nlm.nih.gov/geo/

Up-regulated or higher (242):
CEBPD, CHAC1, SERTAD2, TSPO, RIPK4, NDUFA1, YIF1A, NOP10, AP2M1, SNAI2, ATF4, H3-3B, DNAJB1, ZFP36L1, RPL31, RPL13AP6, RPL23A, HIGD2A, CEBPB, TRIB1, CD59, PNRC1, S100A16, FTL, RPL41,
GARS1, ELF3, PABPC3, KLF4, ANKRD37, GADD45A, SERPINH1, ADRB2, LDHA, SNRPC, TUBA4A, EPB41L4A-AS1, MT2A, EIF4A1, S100A10, RPS7, NPC2, PTTG1IP, SNRPB, HERPUD1, RPL13A, FOXD1, DANCR, CALM2, POLR2E,
ZFAND5, FOSL1, NCOA7, RPS19, UBB, ALDOA, TUBB, ZC3H12A, FSCN1, SLIRP, BIK, MMP13, RPL19, EIF5, PSMA6, RPL21, BZW2, HSPB1, RPS6, CXCL8, RPS9, TUBB4B, TRIM16, TIPARP, KRT18,
DYNLL1, SLC25A5, UBC, UGCG, MAFF, OAZ1, MT1HL1, FAU, S100A2, SLC25A3, BANF1, DDIT3, NFKBIA, JUNB, MIF, CLIC1, DUSP1, FGFBP1, PTMAP5, PRMT1, TUBB2A, ALYREF, STC2, PNP, UPP1,
VEGFA, FOS, KLF10, ADM, PPP1CA, TSC22D3, RPS3A, SHISA2, CDK2AP1, IGFBP3, SERTAD1, TMSB4X, YBX1, SLC38A2, P4HB, CCNB1IP1, GPX1, SNHG1, TFRC, NDRG1, LIF, ID1, RPL32, SEMA4B, RPS12,
BSG, C12orf57, CXCL1, BHLHE40, UBE2S, RPL13, PMAIP1, RPL38, FOXC1, RPL9, GPI, MMP10, IL1A, ALDH1A3, IER2, TNFRSF12A, RACK1, GAPDH, RPS11, SGK1, TSKU, IRF2BPL, RPL22L1, CFL1, PRDX1,
SNHG8, TENT5A, RPL8, TRMT112, RHOD, JUN, KLF5, TMSB10, IRS2, NFKBIZ, RPS15, GNB2, TAGLN2, TGFBI, PPP1R15B, TMX2, CD63, PGAM1, ACTB, NXF1, RPLP0P6, EFNA1, TUBA1B, TOB1, PLAU,
HSPA8, PABPC1, GLO1, ARRDC3, NCBP2AS2, EPHA2, MYC, ERRFI1, SNRPD2, BTG1, KCTD11, ZFP36, TUBA1C, PPP1R15A, PPIF, RPL30, ARPC1A, CAPNS1, MAPK6, RPL3, EGR1, TNFAIP3, PPIA, IER3, PKM,
RAB13, CTSH, RPSA, ACTG1, S100A11, ENO1, PTGS2, SFN, PFN1, RPL12, EIF4A3, DUSP5, BASP1, SLC3A2, GADD45B, RPS2, CYP1A1, TSC22D1, ATF3, DDIT4, SLC7A5, TXNRD1, UQCRQ, SSR4, RPL23,
OVOL1, PTMA, PTTG1, RPL28, EIF1, SOWAHC, RPL24, UBA52, ANXA2, BRD2, CYP1B1, CYC1, MVP, TAX1BP3, CDKN1A, PSMB5, IER5

Down-regulated or lower (358):
LOC100505937 MT-ND2 PI3 COMMD2 AKR1B10 MRPL32 FAM220A NOP58 APIP GMNN NARS1 ISCU COMMD6 RTRAF ST6GALNAC2 CTCF ITGAV DAD1 H2AZ1 TDP2 TOMM70 C1QBP SEC31B TJP1 HMGN1
BZW1 FEZ2 LDHB ALDH3A1 DLGAP5 SCHIP1 RCN2 COL5A2 RPS27 CCT8 MT-ND4 SLC1A3 RARS1 TRMT5 HAT1 UGT1A10 CCNB1 RNF13 SCP2 CCT3 HLA-C SCGB1A1 NMI KRT5 PSMB7
GABARAP ABCE1 INTS13 CRYBG1 BOLA2 TMEM14A RPS5 CEBPZ PARK7 CKS2 LAPTM4A SEM1 LAP3 COA4 MIR1244-3 WDR45B ANP32B RPS13 IDH1 LY6E MRPS24 RBX1 H19 HSPE1 PLAC8
COX7A2 EPS8 ACTR3 SDHA SYPL1 TATDN1 JTB AJUBA UBE2L6 IFITM3 DNAJA2 STEAP1 TRIM44 RPS8 FEN1 MCM7 PIR KPNA2 RAD21 NAE1 EBPL GLOD4 PRC1 METTL5 TUFT1
LAPTM4B POLR2K CBX3 RPL6 CAST LMO2 HMGB1 FABP5 DPM1 RRM1 RPS4X DHX15 OIP5 NIBAN1 TMBIM4 NOL11 CSTA RPS25 UQCRC2 CDC123 PDIA6 NEDD8 SEMA3C NCOA4 IFIT3
TALDO1 IRS1 CASP1 MTIF2 S100A8 WWTR1 PDCD10 SUCLA2 MSMO1 CTSV CARD16 UGDH LOC100129361 H3P6 ZNF146 RPS24 NDUFS6 CDC16 MMADHC EXOSC8 CD24 MT-ND3 RAD51AP1 IFIT1 NDUFAB1
STOML2 PALLD CMPK2 ACSL1 ASS1 MMP7 TMEM14C SAT1 GEMIN6 SAMD9 HNRNPA3 BCAT1 SLC25A6 FAT1 MTHFD1 TMA7 LCN2 DHCR24 SCAF8 IGFBP7 TMEM126A STARD7 SPCS2P4 VCL OASL
H4C3 DYNLT1 PEG10 NPTN DLD IFI16 TMEM258 MSH2 STK24 XPO1 SUMO3 MYOF CTTN ILF2 EEF1B2 PPT1 POLR2B HSPA5 ITGA2 XPOT KARS1 RHOBTB3 GTF2IP1 IARS1 EFR3A
POP5 CD164 HMGCR ITM2B GABARAPL2 COMMD8 NUP35 FOLR1 NBPF15 SPCS1 AKR1C3 YWHAQ SACK1D ADH5 PARP2 NIPSNAP2 DNMT1 MAT2B SNRPD3 ATP5MG CSDE1 IFI27 GALNT7 PSMC6 LAMB1
S100P SUB1 TOPBP1 RPL39 ZWINT RPL35A PAPSS1 IFITM1 CCN1 DSP MRFAP1 FYTTD1 MT-ATP6 MICU2 KTN1 DBF4 RFC4 CYFIP1 CDC42EP3 SLPI ARPC3 S100A9 PSMA4 YAP1 PSMB9
HLA-B IFITM2 QSER1 PTGES3 TMEM123 MRPL3 WNT5A MET CLDN1 NBPF9 HNRNPA2B1 STIP1 CCND1 CWC15 UQCRB STRAP LMNB1 USP1 DROSHA CRIM1 GOT2 TBC1D2 MRPS28 PLS3 WAC-AS1
TOMM20 MRPS10 DEK SLC7A11 MT-CO3 RPL26 MRPL15 C3 DDX21 FZD6 LASP1 WARS1 YARS2 PPIB NAA50 CYP24A1 CCT6A MX1 SRP9 RACGAP1 ID3 ADAR HMGB2 RPL11 NSA2
PDCL3P4 TPRKB MRPL16 TPX2 ATP5MK SNX7 RBBP8 IL7R TCEAL4 NUCKS1 SNRPF PDLIM1 LYSMD2 PLSCR1 GTF3C6 MCM3 ADNP ANXA1 MORF4L1 BIRC2 PDHX MT1H MRPL33 HNRNPH1 RPS14P3
MAL2 FST RPL14 TFPI2 EPCAM MAT2A RPL36AL TOMM7 MGST1 HLA-G CTNNAL1 CDKN3 CAV2 HMGN3 TBCA ANLN H2BC12 EIF2B1 TXN MT-CO2 VBP1 UBE2E3 DKK1 NEAT1 PSAT1
NME1-NME2 GSTP1 RPL7L1 EBAG9 NDUFB5 MORF4 EMC2 RPL5
